Genes Down-Regulated In Astrocytes Of R6/2 Vs WT PMID32681824
Mus musculus, Enrichr library HDSigDB Mouse 2021

Study: PMID:32681824
Set type: gene signatures collected for Huntington's disease research
Resource: https://www.hdinhd.org/

Genes (116):
Adam23, Adcy2, Adcy5, Ank2, Apoe, Appl2, Arhgap26, Arhgap5, Atp1a2, Atp1b2, Atp2b1, Auts2, B3galt1, Bcan, Cadm1, Cd81, Ckb, Clmn, Clu, Cpe, Cpeb4, Crlf3, Cspg5, Cst3, Dclk1,
Ddhd1, Dtna, Eda, Ednrb, Efr3b, Ephb1, F3, Fam13c, Farp1, Fgfr2, Fjx1, Fnbp1, Frmd4a, Gja1, Gli3, Gnao1, Gpc5, Gpm6b, Gpr158, Gpr37l1, Grin2c, Grk3, Grm3, Hivep3, Htra1,
Igfbp5, Igsf8, Il18, Kcnma1, Kirrel3, Lsamp, Luzp2, Macf1, Mertk, Mfge8, Mgat5, Mmd2, Msi2, Msmo1, Ncam1, Nrxn1, Ntm, Ntsr2, Nwd1, Nxn, Pcdh7, Pcp4, Pcyt2, Pde10a, Penk,
Phactr1, Phactr3, Phkg1, Phlpp1, Pla2g7, Plpp3, Ppp3ca, Prdx6, Prex2, Ptn, Ptprt, Ptprz1, Rcan2, Rgs20, Rgs6, Rorb, S1pr1, Sash1, Scn4b, Sfxn5, Sgip1, Slc1a2, Slc4a4, Slco1c1, Spag5,
Sparcl1, Spock3, Sptbn1, St3gal4, Syne1, Timp3, Tnfrsf19, Trpm3, Trps1, Tspan7, Ttyh1, Ugp2, Vegfa, Wdr17, Xylt1, Zeb1
